Compound: niclosamide
Species: Homo sapiens
Database: DSigDB
Evidence: expression signature from Connectivity Map microarrays

Down in HL60 cells (267):
LCMT2 H2AX UTP11 EXOSC2 OAT BCLAF1 CPT2 GINS2 LAPTM4B CANT1 HNRNPA0 PEX3 RPA1 DPH3P1 TMEM168 PANK2 EIF3A LARS2 SPC25 IMPACT C6orf120 SNRNP27 ABCE1 HS2ST1 GTF2H5
DTL EBNA1BP2 ARMCX5 DNAJC9 GPSM2 TRA2B RMI1 SLC26A2 HNRNPD PAIP1 CDC6 ZNHIT6 RRM2 GTSE1 DYNLL1 SLC27A2 PSME3 TMPO CRYZ TCFL5 DNAJA1 ENOSF1 ZBED5 SACS GTPBP4
SKIC8 TSPYL1 DHCR24 BET1 HSPA1A API5 SYNCRIP DHX15 NDUFC1 MAN1A2 UNC50 MAT2A DLEU2L MKI67 SMC2 PARP1 SLC16A1 MRPL13 PSMD12 RUNX1-IT1 KIF4A G3BP2 SEC22B GET1 CEBPA
NAE1 PPP2R1B SNAPC5 RFK DLEU2 APTX DUSP6 RBM8A ACTL6A SLC25A32 DGCR2 PON2 N4BP2L2 CSTF2T PWP2 EFR3A PEX11B ARPC1A SUPT16H SETMAR SLA TASOR2 CSE1L ALG8 SAMHD1
TMEM177 GJA9-MYCBP EMG1 MIR3656 PRDX4 PCNA URB2 UBE2J1 PER2 FAM3C AGPAT5 CFAP20 ZBTB24 ICMT SERP1 ATAD2 NT5DC2 MAVS ZNF200 UTP25 VGLL4 RAB4A OPA1 PDF CD300A
DUT TM9SF2 NETO2 LMNB1 UMPS GFI1 SMARCA5 MYC CDC7 RCN2 RAN CYP1B1 CCNE2 PWP1 WDR3 MIEF1 MSH2 TARDBP MSH6 CENPF COQ2 TSEN2 HNRNPAB NDC80 PBK
MEIS2 FASTKD3 ITGB1BP1 ANP32A DSCC1 SLC20A1 KNOP1 CCDC47 MAGOH TRAPPC4 RAD23B HNRNPH3 BRCA1 ASPM SPHAR CD164 DERA PAQR3 HNRNPR DDX46 KCTD12 CETN3 CCR2 NDUFC2 HIRA
LSM5 MYCBP ELOVL6 PRORP GINS1 WT1 NREP FEN1 CUL3 PLIN2 FUT4 ADM DLG1 FAM20B ASF1A UTP14C CHTOP TOR1AIP2 HLTF DCUN1D4 ODC1 RFC3 BAG5 SEH1L CBR4
TXNDC9 ISG20L2 NFE2 CBX6 ZNF587B HSPA1B CCNA2 AKAP11 HILPDA MRPL17 NOP16 ABCD3 GEMIN6 MCAM TMEM14A USP7 PRKACB CASP8 POLR1G SRSF1 PGRMC1 TMEM186 HELLS FBXO21 TM2D3
ALG6 HBS1L CETN2 COX20 POLE2 CCR1 TSLIG3A RRS1 TMX1 BCL11A RBM12 TOPBP1 E2F8 EIF4A3 ZNF576 SKP2 GEMIN4 KHNYN COG8 RRM1 RFC5 CCNE1 KIFBP CDK4 ERI2
SLC16A3 FANCL PSAT1 ZNF573 MFAP1 OIP5 KIF11 EID1 NDUFC2-KCTD14 CEP76 CBFA2T3 NPAT RRP15 SMC5 TFB2M TRIM14 NIP7

Up in HL60 cells (178):
ALDH8A1, ANKRD28, ARID5B, ARL4A, ASAH1, BCL2A1, BCL3, BCL6, BIRC3, BPI, BTG1, BTG2, C21orf91, C3AR1, CCNG2, CCNL1, CD83, CFLAR, CIRSR, CLCN6, CLK1, CLK3, CLK4, CTSK, CXCL2,
CXCL8, DCP1A, DDIT3, DMXL2, DUSP10, DUSP2, EIF1, FAM117A, FEM1B, FEZ1, FOXO3, FOXO3B, FTH1, FTH1P5, GADD45B, H2AC11, H2AC12, H2AC13, H2AC14, H2AC15, H2AC16, H2AC17, H2AC18, H2AC19, H2AC6,
H2AC7, H2BC10, H2BC12, H2BC12L, H2BC4, H2BC5, H2BC6, H2BC7, H2BC8, H3C1, H3C10, H3C11, H3C12, H3C2, H3C3, H3C4, H3C6, H3C7, H3C8, HBP1, HBS1L, HCK, HEXIM1, HIVEP1, HLA-E,
HNRNPA1, HNRNPD, HTR2B, ICAM1, ID2, ID2B, IER3, IER5, IFIH1, IFRD1, IL1R1, IL1RN, IL23A, IRF2, JUNB, KANSL1L, KHDRBS1, KLHL24, KYNU, LDLR, LGALS3, LOC100129518, LOC613037, MAFF, MANBA,
MARCKS, MARK3, MSMO1, MTF1, N4BP2L2, NACA, NAMPT, NBN, NCF2, NFAT5, NFE2L2, NFIL3, NFKB1, NFKB2, NFKBIA, NFKBIE, NOTCH2NLA, NPIPB11, NPIPB3, NPIPB4, NPIPB5, NR4A2, P2RX7, PCBP2, PDE4B,
PILRA, PLAUR, PLEK, PMAIP1, PNISR, PNRC1, PPP1R15A, PTGER4, PTPRO, PTX3, RAB9A, RCOR3, REL, RELB, RGS16, RIPK2, RIT1, RPL38, RSF1, RSL1D1, RSRC2, RSRP1, SAMSN1, SAT1, SDCBP,
SEC24A, SFPQ, SGK1, SH2B3, SIRT1, SLC2A6, SLC38A2, SMIM7, SNHG32, SOD2, SPP1, SQSTM1, SRRM2, TAF1D, TANK, TIPARP, TNFAIP2, TNFAIP3, TNFAIP6, TRIM13, TSC22D2, UBAP1, ZBTB43, ZC3H12A, ZFP36,
ZNF267, ZNF281, ZNF451

Down in MCF7 cells (27):
BRINP3, CA2, CCNE1, CCNE2, CDC25A, CERK, CXCL12, DNAJA1, DTL, ERCC6L, FEN1, GJA1, HEXIM1, HSPA1A, HSPA1B, HSPA2, LHX2, NAP1L2, OLFM1, PEX11A, POP1, PRR15L, RBM12, RET, SRSF3,
SRSF7, ZC3HAV1

Up in MCF7 cells (123):
NFKBIA, CD55, ASNS, ARHGEF2, CCNG2, KLF11, CDKN1A, CEBPG, SQLE, LARP6, RAB32, MID1IP1, DUSP6, NUPR1, BHLHE40, SOX4, LMO4, LIF, TGIF1, CYP1A1, HMOX1, GADD45A, MBNL2, TRIM2, NPC1,
JUND, GTPBP2, LPIN1, RASGRP1, TSC22D3, NEDD4L, MAP1B, MAP1LC3B, STC1, INSIG1, TES, ANXA1, AMOTL2, SMAD3, RUNX1, CEBPB, ATF3, MNT, KLHL24, GRB10, CHAC1, INHBE, SAMD4A, PMAIP1, PCDH9,
HSPA13, ULK1, KDM4A, DLX2, TGFBI, SPRED2, CYP1B1, ZNF165, MARS1, AREG, PSPH, KLF6, ATXN1, IER3, PPP1R15A, TRIB3, ALDH3B2, VEGFA, WIPI1, LDLR, EIF1, DDIT3, DUSP4, KLF5, MYC,
TRIB1, SLC7A1, SLC7A11, MAFF, ETV5, N4BP2L2, YPEL5, SLC25A36, HBEGF, KDM6B, TLR2, SMIM7, HMGCR, SLC1A4, FOXO3B, DUSP1, PHGDH, TNFRSF10B, GARS1, HBP1, HMGCS1, NEDD9, BTG1, HERPUD1, NFIL3,
MSMO1, PNRC1, FOXO3, AHR, GDF15, EGR1, VLDLR, GPR87, SQSTM1, DDIT4, ANKRA2, IL21R, LMCD1, TIPARP, S100P, SAT1, PHLDA1, PCK2, IFRD1, KLF9, MED13L, LOC100506403, RAB9A

Down in PC3 cells (29):
HAS2, CSTF2T, ADRB2, POLR1G, ZC3HAV1, RBM12, JUN, GATA3, MAT2A, RCC1, IFIT5, SOX9, PLPP3, HSPA2, SKP2, IFIT1, E2F8, FAM13A, SUOX, LMNB1, GGCX, TRIB2, IRS1, MCAM, DYRK2,
SERPIND1, SPRY1, INHBB, SPATS2L

Up in PC3 cells (168):
STC2 FGF2 PMAIP1 STX3 GDF15 EGFR NAMPT HSPBAP1 PDLIM5 CEBPB IRS2 RCAN1 DYRK3 IFI16 THBD DDIT4 HERPUD1 SDF2L1 PHGDH RNF19B SQSTM1 SLC3A2 KLF4 IL6 PCK2
APLP2 GEM ATF3 DUSP10 ETS2 INSIG1 ZFP69B NFKBIA CXCL2 EPRS1 TMEM50B NIBAN1 KRT16 SLC7A5 ADPRM BTG1 TANK ATF4 MOSPD2 PTX3 DDIT3 HDAC9 CCNG2 AREG GULP1
ZNF419 KLHL24 ZNF165 MAFF RND3 CBLB HIVEP1 PTGS2 SEC24D CXCL8 USP36 ARHGEF2 PTPRO MIA2 SLC25A36 ANKRD12 NEDD4L RGS4 JUND ATXN1 KHDC4 INHBA CTH TMEM156 NFIL3
CARS1 ITCH CDK7 SCYL2 ELF1 AMIGO2 SLC30A1 GARS1 SLC7A11 UPP1 SLC1A4 DLX2 TRIB3 CLIC4 CSGALNACT2 ZMYM5 CEP350 EIF2AK3 NBEA GTPBP2 IFRD1 BRD2 HSPA5 PSAT1 MOCOS
SLC38A2 MIS12 DNAJB9 GK HBP1 LYST ARHGAP12 ZBTB10 JMJD1C DUSP1 CHIC2 NR4A2 NFKBIE CHM LDLR ICAM1 RRAGC IL33R KDM7A KMO DUSP5 SLC19A2 TSC22D3 SLC7A1 FERMT2
CDKN1A CCL20 PAWR CXCL1 LRRC49 PDP1 TUFT1 CEBPG ANKRD11 TGIF1 XBP1 CYP1B1 MTHFD2 NNMT NRBF2 NR1D2 BMAL1 CCPG1 COPA LARP6 S100P MANF APP PPP1R15A WIPI1
RGL1 MAFG TFG IER3 PHACTR4 GFPT1 ASNS NPC1 MT1M HMOX1 BIRC3 PSPH AP1AR CXCL3 GADD45A CHAC1 NUPR1 CD55
